# LIVF001-013

Organism: Homo sapiens
Source: Harmonizome dataset LINCS L1000 CMAP Chemical Perturbation Consensus Signatures
Set type: small molecule perturbation
Association: gene-small molecule associations by differential expression of gene following small molecule perturbation
Measurement: gene expression by L1000 assay

Increased expression (252):
PSMB8 TIAM1 PCNA RPS4Y1 SLC27A3 SESN1 GLYR1 FGG ISOC1 PYGL KIF16B NKAIN1 ZNF133 HDHD3 ROGDI MAF CYP21A2 FGB RGN HCP5 CYP11B2 CDC42 PBLD NSFL1C PKLR
HLA-E AOX1 NCOA3 CRISP3 FGA TGM2 RNF128 ACTL8 BTN3A2 MYD88 C5 CD14 SOCS2 LINC00652 ABHD4 ORAI3 RABIF HMGCL ADGRF1 RELN MKKS ITGAM SULT1A2 HLA-C FGD6
CYP2C9 WHR1 SULT2A1 BHMT2 PABPC3 OSGIN1 CYP11B1 ATRN RBKS TPM1 GABARAPL1 HLA-F VTN SCAMP2 GOLGA2 PABPC1 TYMS SDC2 DSC2 HP SFRP5 ACAA1 PGM3 CASP7 OCEL1
MAPKAPK2 AGR2 BMP1 BMERB1 ELOVL2 HTATIP2 TSPAN14 MAP3K13 ECH1 CPB1 STK38 PDIA3 PHF11 ALAD ADAMTSL4 KCNJ5 LAMA3 PDIA5 IDH3B DNAJC1 CD46 CHST8 PLCD1 METTL25B PGRMC2
OVOL2 HSD3B2 TUBBP5 UGT2B15 MAGEC2 BTBD3 COCH DERA RGSL1 KCND3 GATD3 CYP1A1 PLEKHO1 SLC35D2 CADPS2 CYP2C18 CRNN NCOA4 TNFRSF21 CFB RPL28 GP1BB BIRC7 CLDN9 MLH1
CCL8 SDS SULT1A1 TMPRSS11D ALOX5 BORCS6 LAMA4 IQCC DHRS7 MLXIPL CMPK1 CYP3A5 TRAPPC11 HTR1F MARCO RARRES1 ITGB3 IL36A MEF2C TEAD3 NQO2 LMBR1L METTL9 PRPSAP1 MUC13
SLC35E2B PALMD DSE ATP6V0D1 HSD17B4 NME4 NAAA TNXB DNAJC13 NOX4 ACSF2 SORBS1 MPPE1 ITGA2B CCL13 SRSF4 SEC13 AKTIP ZNF646 KDELR3 TRAF3IP2 FHL1 COPG1 SNX24 PGD
C6orf47 FBXL5 UBXN4 STX12 MACO1 CNOT8 GRHL2 ARHGEF6 CPT2 SUSD4 TMEM62 ANKZF1 FAAH XPNPEP2 NPR1 SEMA6C DNAJB2 ING4 SPOP PLOD2 PANK2 ALDOB LSM14B SLC7A9 N4BP1
INE1 F5 ARPC3 MAVS GALT PRLR TPD52L2 SRSF5 PLXNC1 GLT8D1 PHEX UBN1 JTB HDAC9 TMED9 CD163 FAM30A ABCD4 CYP4F12 EPHX3 CYP4F3 C4BPB YME1L1 TREM1 SLC7A7
STAC SURF1 UROD TXNDC15 ESRP1 REG1A ECI2 SELPLG MMRN1 MSRB1 FAM50A PSME1 MTERF3 S100A14 CSF1 ZSCAN32 APOB ZG16 STOM MAX CHRD ARMCX4 ALDH1A1 CLCA4 SLC35A3
CDS2 AGTR1

Decreased expression (279):
ABHD6, CYCS, HAT1, CDC20, BUB1, SMC6, DKK2, DUSP6, NME1, ITGB1BP1, ADI1, PFDN2, MS4A1, XIC, TCF7L2, TK1, DHRS2, LSM7, GUF1, MIS18A, LMNB2, SIGLEC15, CEP55, P4HTM, RPIA,
NDUFA2, TRIP13, DEPDC1, ALCAM, PLEKHJ1, CDC6, SHQ1, DKK4, POU4F2, CENPA, ROCK2, ANKRD10, SDCBP, PRKCQ, TGS1, DDX18, NDUFS6, PIN1, SLIRP, CD8B, THOP1, OPA1, PCNX2, ERBB2, TRHDE,
FRMPD1, GNL3, SLC38A1, MOG, EPHA7, WDR3, FANCC, PCDH7, NDUFAF4, SSH1, LSM5, DCP1A, HEATR1, LAS1L, HMGA2, PRMT3, CHRNA1, GPR63, TIMM10, ADCY3, KLRC3, RNASEH1, RRAS2, TOP3B, EML4,
FGF14, NALF1, CCDC198, ETV1, H2BC12, NCAPH, LYPLA1, PUS1, SEPTIN7, MTHFD2, BCCIP, PARP11, MRPL4, POLD2, CD79A, LIG3, OLA1, GTSE1, CDKN3, SLC7A11, GGCT, TIPIN, TBX21, PTTG3P, GPHN,
TEX10, ZBTB10, GRIN2D, MFSD12, SPRED2, NOC3L, NEK2, EMC9, AGK, KLRK1, SPC25, ECT2, CACNA1G, CST1, HSPBP1, PRPF40A, NDUFA6, GALR2, ABCE1, ODC1, PIMREG, EFCAB11, RRP9, SLC16A1, DCAF17,
LIFR, RAB4A, UTS2, MTR, POLR1F, VRK1, TRIM58, TANK, UBE2S, DLG2, ZC3H15, ZNF835, SGCB, P2RX7, CIT, URB2, SGPP1, LPAR4, CEP72, ELP4, KIF18A, NOX1, CDC25B, S1PR5, BMP4,
MYBPC2, VPS41, CENPE, LRP8, SLC66A3, KIF15, COX17, MPHOSPH6, NTRK2, SCGB1D1, AIMP2, TTC27, KLHDC4, DLGAP5, LINC01963, TCF3, SCLY, KIF18B, MSC, EIPR1, DZIP3, H3C1, TCEA1, TSPAN5, MEFV,
MAK16, UBIAD1, CTDSPL, FKBP9, LSAMP, AURKC, TNFSF18, ZC4H2, NCAPG, MYOM2, PPIF, CHTOP, PPP4R3B, IKZF3, TMEM185B, RUNX3, TLX3, NDC1, NFKB1, CLEC11A, WDR74, CLGN, CDH11, ACSL6, TRPC1,
CD8A, BOP1, CHEK1, LRP1B, SINHCAF, THY1, HMG20B, JHY, RAD54L2, PUM3, MRPS30, PBRM1, JAKMIP2, INPP1, PARPBP, ZNF202, BORA, LDHB, MAGEC3, ABCA11P, HCRT, TNN, FAM186A, LLPH, TTK,
CENPM, ZNF562, MTMR9, AURKB, SLC25A12, YJU2, GABPA, TMEM33, UCHL5, DUSP2, PLXNA1, MAPKAPK3, USP39, NCLN, CAMK1G, ECHDC1, NUP155, ZWILCH, RYBP, NOP14, PDSS1, RPL39L, GMPS, GDF15, MYH8,
THUMPD2, DCBLD2, JAM3, GARS1, KRT9, RNASEH2A, IFT56, KIR2DS4, TSLIG3A, GZMH, KLRD1, LMNA, ID4, FXYD2, MTUS2, U2SURP, AVL9, TPX2, RAPGEF5, EIF4EBP1, DDX39A, DDX21, QTRT1, GCGR, SRM,
APOBEC3C, TCF21, CCDC85C, TIMM13
